Set: cefoperazone-1627
Species: Homo sapiens
Database: Harmonizome dataset CMAP Signatures of Differentially Expressed Genes for Small Molecules
Set type: small molecule perturbation
Association: gene-small molecule associations by differential expression of gene following small molecule perturbation
Measurement: gene expression by microarray

Increased expression (99):
ALAD, ALDOC, ARG1, ARHGAP33, ARRB2, ASCC1, ATP10A, ATP2C1, BCL11A, BCL2A1, BLTP3B, BNIP3L, BPI, BST1, BTG1, C2CD2L, CCL20, CCL4, CD164, CD300A, CD86, CDKN1A, CDKN2C, CEP152, CIZ1,
CKB, CRYBB2P1, CS, CX3CR1, CXCL8, EFHC1, EGR1, EMP1, ENO2, EPHB1, FAM114A2, FBXL18, FCGR2C, FTH1, GBP2, GPR107, GPR183, HPCAL1, HSPA6, IDS, IFI16, IL27RA, INSIG1, JUN, KCTD3,
KDM4B, KLF10, MINDY3, NCOA3, NEDD9, NRP1, NUDT13, OAS1, OGA, OGFR, PCNX1, PDCD4, PDE8A, PDLIM7, PECAM1, PITPNA, PKD2, PLIN2, PLOD2, POR, PPP1R10, PTCRA, RAB28, RAD1, RALY,
RBKS, RGS1, RGS2, RNGTT, S100A9, SAT1, SFXN3, SLC2A3, SLC6A8, SLK, SNTB2, SPP1, TAF1, TAF12, TMEM156, TMEM45A, TOX4, UNC119B, UPB1, WDR91, WWP2, ZBTB20, ZNF134, ZNF419

Decreased expression (100):
- AAR2 (AAR2 splicing factor)
- ACOT9 (acyl-CoA thioesterase 9)
- ANAPC2 (anaphase promoting complex subunit 2)
- APOBR (apolipoprotein B receptor)
- ARAP3 (ArfGAP with RhoGAP domain, ankyrin repeat and PH domain 3)
- ARHGAP10 (Rho GTPase activating protein 10)
- ASTE1 (asteroid structure-specific endonuclease 1)
- AUH (AU RNA binding methylglutaconyl-CoA hydratase)
- B3GNT1
- BBC3 (BCL2 binding component 3)
- BCCIP (BRCA2 and CDKN1A interacting protein)
- BCL2L14 (BCL2 like 14)
- BEX1 (brain expressed X-linked 1)
- C11ORF48
- CAPN1 (calpain 1)
- CCNP (cyclin P)
- CD151 (CD151 molecule (Raph blood group))
- CDK2AP2 (cyclin dependent kinase 2 associated protein 2)
- CHAC1 (ChaC glutathione specific gamma-glutamylcyclotransferase 1)
- CHRNB2 (cholinergic receptor nicotinic beta 2 subunit)
- CINP (cyclin dependent kinase 2 interacting protein)
- CLDN15 (claudin 15)
- CMAS (cytidine monophosphate N-acetylneuraminic acid synthetase)
- CTDP1 (CTD phosphatase 1)
- CWC25 (CWC25 spliceosome associated protein)
- DECR2 (2,4-dienoyl-CoA reductase 2)
- DEXI (Dexi homolog)
- DNAJC12 (DnaJ heat shock protein family (Hsp40) member C12)
- DPH2 (diphthamide biosynthesis 2)
- DUSP11 (dual specificity phosphatase 11)
- DYNC1LI1 (dynein cytoplasmic 1 light intermediate chain 1)
- ELP4 (elongator acetyltransferase complex subunit 4)
- ERCC2 (ERCC excision repair 2, TFIIH core complex helicase subunit)
- ERF (ETS2 repressor factor)
- FBXL4 (F-box and leucine rich repeat protein 4)
- FTO (FTO alpha-ketoglutarate dependent dioxygenase)
- GIN1 (gypsy retrotransposon integrase 1)
- GLRX5 (glutaredoxin 5)
- GPS1 (G protein pathway suppressor 1)
- GTF3C4 (general transcription factor IIIC subunit 4)
- HK1 (hexokinase 1)
- HSPBAP1 (HSPB1 associated protein 1)
- IL4R (interleukin 4 receptor)
- ILK (integrin linked kinase)
- KDM5C (lysine demethylase 5C)
- KIFC1 (kinesin family member C1)
- KLHL21 (kelch like family member 21)
- LAMP5 (lysosome associated membrane protein 5)
- LGALS9 (galectin 9)
- LIAS (lipoic acid synthetase)
- LMAN2L (lectin, mannose binding 2 like)
- LRPAP1 (LDL receptor related protein associated protein 1)
- MS4A6A (membrane spanning 4-domains A6A)
- NOC2L (NOC2 like nucleolar associated transcriptional repressor)
- NUBP1 (NUBP iron-sulfur cluster assembly factor 1, cytosolic)
- NUBP2 (NUBP iron-sulfur cluster assembly factor 2, cytosolic)
- NUDT1 (nudix hydrolase 1)
- NUP93 (nucleoporin 93)
- NUTF2 (nuclear transport factor 2)
- OR7E37P (olfactory receptor family 7 subfamily E member 37 pseudogene)
- OSGEPL1 (O-sialoglycoprotein endopeptidase like 1)
- PIP4K2C (phosphatidylinositol-5-phosphate 4-kinase type 2 gamma)
- PLGRKT (plasminogen receptor with a C-terminal lysine)
- PPP1CC (protein phosphatase 1 catalytic subunit gamma)
- PRMT3 (protein arginine methyltransferase 3)
- PRTN3 (proteinase 3)
- PSKH1 (protein serine kinase H1)
- PTGER2 (prostaglandin E receptor 2)
- PTPRCAP (protein tyrosine phosphatase receptor type C associated protein)
- QPRT (quinolinate phosphoribosyltransferase)
- RBM14 (RNA binding motif protein 14)
- RFK (riboflavin kinase)
- RNF123 (ring finger protein 123)
- RPAP1 (RNA polymerase II associated protein 1)
- RPS6KA4 (ribosomal protein S6 kinase A4)
- RSBN1 (round spermatid basic protein 1)
- RWDD2B (RWD domain containing 2B)
- SAMHD1 (SAM and HD domain containing deoxynucleoside triphosphate triphosphohydrolase 1)
- SCRIB (scribble planar cell polarity protein)
- SFT2D2 (SFT2 domain containing 2)
- SLC17A5 (solute carrier family 17 member 5)
- SNRPC (small nuclear ribonucleoprotein polypeptide C)
- TCTN2 (tectonic family member 2)
- TFB2M (transcription factor B2, mitochondrial)
- THAP1 (THAP domain containing 1)
- TMA16 (translation machinery associated 16 homolog)
- TMEM168 (transmembrane protein 168)
- TRPV2 (transient receptor potential cation channel subfamily V member 2)
- TSC22D1 (TSC22 domain family member 1)
- TSLIG2 (tRNA splicing ligase complex subunit 2)
- TSPAN32 (tetraspanin 32)
- TWNK (twinkle mtDNA helicase)
- UBE2NL (ubiquitin conjugating enzyme E2 N like (gene/pseudogene))
- UGDH (UDP-glucose 6-dehydrogenase)
- UGGT1 (UDP-glucose glycoprotein glucosyltransferase 1)
- WDR3 (WD repeat domain 3)
- WWC2 (WW and C2 domain containing 2)
- ZNF16 (zinc finger protein 16)
- ZNF432 (zinc finger protein 432)
- ZPR1 (ZPR1 zinc finger)
